TMEM39A
Homo sapiens, CM4AI KOLF21J CRISPRi Gene Perturbation Atlas, Harmonizome

Up-regulated genes (237):
ABHD15, ABTB1, ACAN, ACER1, ADAMTSL5, ADH1B, ADM5, AEBP1, AKAIN1, AMBP, AMDHD1, ANGPT1, ANKRD28, ANKRD34A, ANKRD55, ANXA3, APOF, ARHGEF12, ASB9, ASGR2, BCL2A1, BCO2, C11orf87, C15orf62, C19orf67,
C1QTNF9, C22orf42, C4orf50, C9orf78, CACNB3, CARD16, CARD9, CBY2, CBY3, CCDC152, CCNA1, CD1D, CDH5, CEACAM19, CGB7, CHODL, CHRM4, CIMAP1B, CLCA2, CLDN23, CLEC5A, COL26A1, COLEC10, CSDC2, CX3CL1,
CYP4A22, CYP4B1, CYTH1, DBH, DCLK2, DEPP1, DES, DESI1, DLL4, DNAH12, DNASE1L1, DRP2, DUSP13B, EEIG2, EFCAB9, EIF3CL, EML4, EMP1, EPS8L2, EREG, ERVW-1, ETNPPL, ETV7, FADS6, FAM24B,
FBXO30, FER1L6, FGF23, FOXA1, FRMD1, GADL1, GBX2, GCNT3, GFAP, GLYCTK, GMNC, GNG4, GPR176, GPR61, GPR75, GRAP2, GRK7, H3C14, HELB, HMGCS2, HMX3, ICAM4, IFT70A, IFT70B, IL26,
IL4I1, INSM1, IP6K3, ITGAM, ITGB7, ITLN2, KASH5, KATNA1, KCNA3, KCNJ15, KLK15, KLRF1, LAX1, LCN10, LCNL1, LOC124906892, LRRC56, LTB, LY96, MAGEA2, MAGEC3, MBOAT4, MEIG1, MGAT4D, MICAL2,
MORN5, MS4A15, MSANTD1, MUC20, MYEOV, NOX1, NPFF, NPPC, NSMAF, OR1C1, OR2A12, OR52K1, OR6A2, OVOL3, PADI4, PARP15, PAX6, PCDH9, PCDHB11, PCDHGA7, PCDHGB4, PCDHGC4, PCSK9, PDE6C, PDSS2,
PEAK3, PGM5, PHF24, PIP5K1C, PLAAT2, PLD1, PNMA5, POLR2J2, POU3F2, PPM1M, PPP4R1, PPP6R1, PREP, PROP1, PRP4K, PRPF4, PRSS41, PSG3, PSTPIP1, PTGER3, PTK6, R3HDM4, RABEP2, RAPSN, RFPL3,
RHCG, RLN1, RPP25L, S100G, S100P, SAP25, SCAMP1, SDR9C7, SEC61G, SERPINB9, SERTM1, SHISA6, SIGLEC1, SLA2, SLC2A2, SLC2A5, SLC5A3, SLC6A20, SLC8A3, SMIM22, SNTB2, SPACA4, SPATA22, SPEF2, SPMIP3,
SPN, SPRR2A, ST8SIA4, STARD6, STPG3, STX19, STYK1, STYXL2, SYTL3, TERB1, TEX12, TFPI, THTPA, TLX3, TMEFF2, TMEM151A, TMEM183A, TMEM272, TMPRSS11E, TP53I11, TUBA3E, UQCR10, UQCRFS1, VPS37B, WSCD2,
XRCC2, ZCCHC12, ZDHHC18, ZNF230, ZNF324, ZNF324B, ZNF442, ZNF512, ZNF519, ZNF804A, ZNF831, ZZEF1
